# foxa2_20483781_p15_lung_lof_mouse_gpl1261_gse19204

Organism: Mus musculus (genes given as human orthologs)
Source: Harmonizome dataset GEO Signatures of Differentially Expressed Genes for Transcription Factor Perturbations
Set type: transcription factor perturbation
Association: gene-transcription factor associations by differential expression of gene following perturbation of transcription factor
Measurement: gene expression by microarray

Increased expression (352):
CHP1, SULF2, ERC2, STARD5, CTSB, TMEM213, LEMD1, BAK1, BNIPL, PI16, LAMC2, PTGDS, DUOXA1, PFDN5, NFIL3, SUGP1, ARL6IP1, CD68, TMEM268, MSRB1, CYBRD1, KRT83, CTSZ, MEAF6, CSF2RBP1,
FRRS1, PRG2, TNS4, TREM2, CLEC6A, PAPLN, SLC5A1, SLAMF9, PSAP, CLU, ETV3, MAPKAPK3, DCLK1, CSF2RB, ORM2, CLGN, CLCA3P, HTR6, UBE2Z, LAPTM5, PGAP6, MPZL3, TGOLN2, DERL2, ARPP21,
COTL1, ARID3A, LMO1, F7, CA5B, FETUB, POLR1C, RRAGD, GRN, ITM2A, RPRM, NDUFC2, EPX, TNFRSF9, LCP1, CIDEB, SLC15A3, MKNK1, F10, CLTA, NFAM1, SFTPD, CAMKK1, PPM1H, ANPEP,
CHRNB2, STX1B, PLET1, IL16, TYROBP, RAB27A, FES, OSGIN1, TIFAB, TNFRSF18, MROH2A, SIGLEC9, OLFM1, PSMB10, M6PR, GALC, ATF7IP2, SCPEP1, SLC26A4, MBOAT4, MCL1, SERPINA3, GMPPA, LCE3A, LILRB3,
PRMT8, SPG21, MALT1, EEF1D, NUBP1, FCGR2A, PARVG, SLC27A1, FGR, MAN1A1, FXYD4, DNTT, ADORA2B, LZTR1, MAN2B1, ADCY7, PNPLA7, SLC2A6, LGALS3, SDF2L1, NUP62, TNFSF9, BAAT, B4GALNT1, NCF1,
KLHL32, SLPI, RUNX3, FCER1G, EFHD2, TNPO1, NCKAP1L, EYA3, PLD4, RNF149, LTC4S, IGHM, SYT16, DNMT3A, SFN, GFI1B, NAALADL1, NASP, TTC39A, SPI1, ITGAX, GLA, CFP, RASSF4, MYBPH,
ATP6V1B2, DDX21, CLN3, PTPN1, NEU1, CTSD, NCF4, IKBKG, C19orf12, C5AR1, PC, SFT2D2, TBXAS1, KIAA0232, MBP, ALOX5AP, AQP3, ME1, PRR13, DUOX1, OCSTAMP, CCL17, NCF2, IFI30, PRDX3,
OR51B6, GPR39, SACK1G, CITED4, FTL, SYT12, RNF4, CYB5R3, SERPINA11, TNFRSF1B, NUDT4, SIRPA, PRG3, APEX2, LAT2, CELSR3, ARR3, YWHAG, ANKRD22, NRTN, NAIP, GALNT6, ATP1A3, GRINA, CHSY1,
ASB11, LGMN, PRSS42P, PLA2G5, GDA, NINJ1, SPNS3, MATCAP2, CCR9, RENBP, ALOX5, LOC646862, ATP9A, PPFIA4, PEX5L, GM2A, MPZL2, NLRX1, GTF3C4, HLA-A, TICAM1, NUP50, PTPN6, HFE, NUAK2,
MLEC, SPP1, TMEM273, C19orf38, GJA3, GCH1, MYO1F, SLC5A9, SLC38A10, PML, LASP1, LOXL4, GSDMD, LCN2, DAO, DPYS, TCIRG1, KLK10, B3GNT7, CCL24, SLC6A19, RGS10, NFKBIE, MLPH, EIF4B,
BID, FANCA, CTSS, HMMR, CHRNA9, IL1RN, TFF1, GDAP1, PLA2G4C, DOCK6, F2RL2, CAPN9, GNPTAB, PRR15, CYBA, CXCL16, ABCG8, DOK3, LDHB, GADD45G, MAL, ARHGAP19, NLRP12, ASS1, FASN,
ASGR2, ARPC1B, LTB4R, TP63, METRNL, SRD5A2, TMCO4, MPEG1, FERMT3, RPS7, MMP12, C4orf36, NMRAL1, CHAT, LDHA, ITGB2, SOCS1, LAP3, ADAM8, RIMKLA, C2orf80, CD300C, IL31RA, TROAP, NAAA,
SYK, L1CAM, ADORA1, GREB1L, SERP1, POLD4, LYPD6B, PLCL2, IGFBP7, CTSK, TTYH1, TRIM29, RAG1, KLK12, CBL, SBNO2, CTSC, UBL5, DBNL, SNRNP70, PPARG, GPR35, GAPDH, PFDN6, PTGS1,
GLRX, RPS6KA1, VPS18, CDC42SE1, NRG4, COXFA4L3, ERP29, SNAP29, TEKTIP1, PRELID1, CREG1, FBP1, SLA, SLC23A3, KNG1, AADAC, CCL8, CYP4F2, TFCP2L1, DNAJB11, C1QA, IL12B, TMC4, HK3, WDR55,
MAFB, OTUD5

Decreased expression (422):
INSIG2, ADGRG6, LHFPL6, WNT10B, SRSF6, ARHGEF9, SLC35D3, ACAD11, RELL1, PRKAB2, FERMT2, CNRIP1, BDNF, SEMA3A, PLAGL1, IRS1, GSTZ1, DYNC2H1, BEX2, KIFAP3, TMEM150A, GEM, CTTNBP2, CLCN2, BTC,
MICOS10, PRTG, MEIS2, MXRA7, LRRC4C, OSBPL6, ELAPOR1, CPD, ACE2, GSTA5, YAE1, RAB2A, POT1, GPRASP1, CAPRIN2, CMTM8, PGC, COL23A1, OR51E2, COBL, LRCH3, ZFR2, MYO16, MORF4L1, TP53BP2,
METTL15, KRAS, PLEKHG4, ITGB1, HYKK, LRRC57, GNG2, TIPRL, ARL6, RPAP3, PLEKHA5, ANAPC5, CTH, ATF7, USP13, ATRNL1, ATP6V1C2, CEP72, TMEM278, CA8, MAOA, PPP2R3A, PABPN1, TMEFF1, SHLD2,
CLDN10, TJP1, FAM178B, TCF12, SCN2A, MRPL47, COL1A2, CACNB2, SLC4A5, GARIN5A, CDH2, GSTA3, MINDY2, MAP4K4, NSUN6, FAM135A, SEMA3E, SLC17A2, DIP2A, MPV17L, HHIP, MLH3, NOVA1, BBS10, TMEM201,
CEP78, ZC2HC1A, ZBTB37, IPMK, TGFBR2, GREM2, SF3B1, COG6, ZNF597, TLK1, MAF, CXXC4, PIPOX, CDH4, ATR, PGRMC1, VSNL1, ZNF274, ETV1, UBLCP1, L3MBTL3, ZNF711, ROBO1, STX11, ATP7B,
NMT2, CADM1, CUX2, PPFIBP2, KLHDC2, PHACTR2, LRRN1, GNAS, IQCJ-SCHIP1, EBF4, ABCA5, CACNA1D, GPAM, PAN2, POGK, TPM4, ZNF286A, DNAJA2, ASXL3, PALM2AKAP2, TSPAN6, DMAC2L, PLXDC2, GPLD1, UBQLN2,
TRIM17, DOCK9, MGAT3, SLC16A11, ABCB1, TTC8, DNAL1, PDE8B, GPHN, MBD2, PPP6R2, KHDRBS3, PNLIPRP1, SHH, SPART, DPY19L2, TTC3, MFN1, EHMT1, BBS4, GPX8, ZNF23, XPOT, TBX4, MAGI2,
KBTBD11, SINHCAF, SWAP70, MAGI3, MCCC1, RGS9BP, ELF2, PRKG2, NEBL, MACO1, EFCAB14, DFFB, SOX17, FOXA2, ZEB1, UCHL5, GPR155, ALDH5A1, FHL1, TMEM132D, ARL15, RXYLT1, SHC4, CYP4F8, PLA2G12B,
DIP2C, UNC5D, HP, PRRG1, NUDT6, CSGALNACT1, ZNF669, SMAD5, FAM13C, AGPAT5, MALAT1, FANCC, SMYD4, CCDC127, MTDH, MIGA1, COL4A4, TRMT112, NEK1, KCTD8, PHF21A, TUG1, TBC1D30, ALDH6A1, UBAP2L,
SBF2, EPHA5, CRLF1, TMTC2, MYH7, PJA2, NEDD4, JAM3, ZMYND8, EPB41L5, RAB40B, PALS1, TRIM44, C7orf57, VSIG2, ZMAT4, LRTM2, VEGFC, ARHGAP12, ZC3H15, SYNJ2, TATDN3, MDM4, AGK, PLD1,
KCNQ2, BTRC, ARHGAP20, HMGCLL1, CYP2F1, UGGT2, GARNL3, MFF, TMEM163, ZNF318, HSD17B14, GNAQ, FMN2, LDLRAD3, TIPARP, SLC35E3, TECTB, USP7, AQR, CAMTA1, KIAA0040, SHISA9, PIR, EBF1, GINM1,
DNM3, NAF1, CNKSR2, GPRIN3, AGBL3, SPOP, PELI1, KCNQ1OT1, ADGRF5, RASSF9, TAFA1, KIF2A, TMEM179B, GBA1, TMEM164, CDS2, CTRC, FKRP, ORMDL2, STING1, NCBP2, AGR2, BCL2L14, P2RX1, RPAIN,
DUOXA2, CACNA1F, SUN5, GUSB, CD5L, NFATC1, NADSYN1, BATF3, DOK2, PRKCB, ZFHX4, CD84, CTSH, CD14, ZNF524, ELF3, PLEKHA2, JPT1, SST, PLA2G15, CCL22, SELPLG, CRADD, CORO2A, CD300A,
TMEM242, BCL3, FOSL1, B4GALT5, LEP, PSD4, AK2, MMS19, SPC24, MICALL2, ANKRD63, ENTPD1, AKR1B10, CLIP4, CLEC10A, HCLS1, PIK3CD, SLC16A6, CALY, CAD, SLC18A1, ADA, SELENOI, CST3, TREML2,
TRHR, TLR2, MIIP, TTLL12, CDK2AP2, TMEM106A, ATP6V0C, SLAMF8, ADTRP, MS4A6A, SLC2A3, GJD4, TMEM54, EBI3, KYNU, CTPS1, TEC, PRG4, SPACA3, RNASE2, SCN2B, CAPG, RAB3C, CDS1, TM6SF1,
ZNF385B, RAB32, LHX4, NECTIN1, SPINK2, UBXN11, DCSTAMP, GNPDA1, MOCS3, POLR1D, AMIGO1, SH3BP2, TSPO, CAPN5, ARG1, HLA-DMB, AKT1, MATK, TSKU, SLC31A2, ARHGAP9, GPNMB, GALNT13, ACP5, LIN28A,
CA2, SLC6A20, PLD3, CD209, DERL1, CALCR, CKAP2L, CD163L1, IGHG3, ATP10A, BEND6, FGD2, RIN1, CHRNA6, DAGLB, PPP1R18, RPS26, TMEM116, TNFSF13, HEXA, ITGB1BP1, KIF2C

Study: GSE19204
Link: http://www.ncbi.nlm.nih.gov/geo/query/acc.cgi?acc=GSE19204
